Organism: Homo sapiens
Source: Harmonizome dataset CMAP Signatures of Differentially Expressed Genes for Small Molecules
Set type: small molecule perturbation
Association: gene-small molecule associations by differential expression of gene following small molecule perturbation
Measurement: gene expression by microarray

Increased expression (99):
AAK1 AASS ACSM1 ADAM20 ADAM3A ALDH4A1 APOE ASPH AZGP1 BGN CACNB4 CD300C CDH10 CDH6 CEACAM7 COL5A1 COPG2IT1 CPT1A CR1 CREM CSHL1 CYP2E1 DDR1 DGCR8 EGOT
ELK3 EPHA5 EPN2 EXPH5 FDXR FMO3 FNTB FOXO4 GABRA1 GABRA2 GLE1 GLRA2 GUCA2B H6PD HIPK3 HTR7P1 HUS1 IL17RC IL1R1 JPH3 KCND3 KCNE2 KCNH6 KMT2A LAMC3
LBX1 LLPH MAP9 MYO7A NAB1 NFKBIB NID1 NME8 NPC1 NTRK3 OLFM4 ONECUT2 PAX1 PCDHGA8 PDE11A PDE4DIP PDLIM5 PHF3 PHKG1 PHTF2 PLA2G3 PLCE1 PLXDC1 PP14571 PPIA
PRO2964 PVT1 RAB38 RBP4 RPL3L RPLP2 SIT1 SLC11A1 SLC35A2 SORBS1 SRD5A1 STK3 STON1 SULF1 SYT13 TESK1 TNFRSF11B TRIM2 USP6NL WNT8B XRCC6 ZFHX3 ZFP36L2 ZNF385D

Decreased expression (99):
- IQSEC2 (IQ motif and Sec7 domain ArfGEF 2)
- CORO2B (coronin 2B)
- NEUROD1 (neuronal differentiation 1)
- IL12RB2 (interleukin 12 receptor subunit beta 2)
- PREX2 (phosphatidylinositol-3,4,5-trisphosphate dependent Rac exchange factor 2)
- CDK20 (cyclin dependent kinase 20)
- ZNF276 (zinc finger protein 276)
- RAPGEFL1 (Rap guanine nucleotide exchange factor like 1)
- COX6A2 (cytochrome c oxidase subunit 6A2)
- CNNM1 (cyclin and CBS domain divalent metal cation transport mediator 1)
- MREG (melanoregulin)
- ZNF76 (zinc finger protein 76)
- LIG4 (DNA ligase 4)
- XKR8 (XK related 8)
- MLPH (melanophilin)
- ZNF768 (zinc finger protein 768)
- ZNF528 (zinc finger protein 528)
- CEP97 (centrosomal protein 97)
- ARMC7 (armadillo repeat containing 7)
- RWDD2A (RWD domain containing 2A)
- TMEM53 (transmembrane protein 53)
- MAK (male germ cell associated kinase)
- GATA6 (GATA binding protein 6)
- SV2B (synaptic vesicle glycoprotein 2B)
- TMEM212 (transmembrane protein 212)
- FARP2 (FERM, ARH/RhoGEF and pleckstrin domain protein 2)
- MDM4 (MDM4 regulator of p53)
- FBXL6 (F-box and leucine rich repeat protein 6)
- BDKRB1 (bradykinin receptor B1)
- H1-4 (H1.4 linker histone, cluster member)
- MYH3 (myosin heavy chain 3)
- SH3PXD2A (SH3 and PX domains 2A)
- KCNA6 (potassium voltage-gated channel subfamily A member 6)
- GPR3 (G protein-coupled receptor 3)
- LIMD2 (LIM domain containing 2)
- CCDC92 (coiled-coil domain containing 92)
- ANKRD55 (ankyrin repeat domain 55)
- MEFV (MEFV innate immunity regulator, pyrin)
- IBSP (integrin binding sialoprotein)
- GID4 (GID complex subunit 4 homolog)
- CST1 (cystatin SN)
- TSC22D4 (TSC22 domain family member 4)
- PADI2 (peptidyl arginine deiminase 2)
- CLGN (calmegin)
- MYBPC1 (myosin binding protein C1)
- SLITRK5 (SLIT and NTRK like family member 5)
- STC2 (stanniocalcin 2)
- BCAS3 (BCAS3 microtubule associated cell migration factor)
- VN1R1 (vomeronasal 1 receptor 1)
- KANSL1L (KAT8 regulatory NSL complex subunit 1 like)
- ACP3 (acid phosphatase 3)
- ICAM4 (intercellular adhesion molecule 4 (Landsteiner-Wiener blood group))
- IRS1 (insulin receptor substrate 1)
- PRKACG (protein kinase cAMP-activated catalytic subunit gamma)
- TPM3 (tropomyosin 3)
- DTX2 (deltex E3 ubiquitin ligase 2)
- LHPP (phospholysine phosphohistidine inorganic pyrophosphate phosphatase)
- TRAF2 (TNF receptor associated factor 2)
- SYCP2 (synaptonemal complex protein 2)
- PDGFRL (platelet derived growth factor receptor like)
- GAREM1 (GRB2 associated regulator of MAPK1 subtype 1)
- NBEA (neurobeachin)
- CHAC1 (ChaC glutathione specific gamma-glutamylcyclotransferase 1)
- REM1 (RRAD and GEM like GTPase 1)
- IRF7 (interferon regulatory factor 7)
- CTH (cystathionine gamma-lyase)
- PSAT1 (phosphoserine aminotransferase 1)
- PLA2G7 (phospholipase A2 group VII)
- PGAP4 (post-GPI attachment to proteins GalNAc transferase 4)
- MINAR1 (membrane integral NOTCH2 associated receptor 1)
- KANSL3 (KAT8 regulatory NSL complex subunit 3)
- ALOX12 (arachidonate 12-lipoxygenase, 12S type)
- CLIP2 (CAP-Gly domain containing linker protein 2)
- MXD3 (MAX dimerization protein 3)
- GPR22 (G protein-coupled receptor 22)
- CD160 (CD160 molecule)
- ARHGEF38 (Rho guanine nucleotide exchange factor 38)
- TNFRSF8 (TNF receptor superfamily member 8)
- C19orf73 (chromosome 19 open reading frame 73)
- TEX15 (testis expressed 15, meiosis and synapsis associated)
- PYGB (glycogen phosphorylase B)
- FSD1 (fibronectin type III and SPRY domain containing 1)
- SLCO2A1 (solute carrier organic anion transporter family member 2A1)
- THBS3 (thrombospondin 3)
- RBM47 (RNA binding motif protein 47)
- SLC1A3 (solute carrier family 1 member 3)
- RNF122 (ring finger protein 122)
- JAM3 (junctional adhesion molecule 3)
- ASPN (asporin)
- GTF2IRD1 (GTF2I repeat domain containing 1)
- HRH2 (histamine receptor H2)
- OXCT2 (3-oxoacid CoA-transferase 2)
- EXD3 (exonuclease 3'-5' domain containing 3)
- CEMP1 (cementum protein 1)
- GABARAPL3 (GABA type A receptor associated protein like 3 (pseudogene))
- UNC13A (unc-13 homolog A)
- SMUG1 (single-strand-selective monofunctional uracil-DNA glycosylase 1)
- KLK5 (kallikrein related peptidase 5)
- RIN2 (Ras and Rab interactor 2)

Gene set: sirolimus-2702
